K-858
Homo sapiens, Enrichr library LINCS L1000 Chem Pert Consensus Sigs

Set type: genes differentially expressed after treatment with a drug or compound
Resource: https://maayanlab.cloud/sigcom-lincs/#/Download

Up-regulated or higher (244):
A2M ACTC1 ACTG2 ADAM28 ADAT1 AFP AGPAT5 ALCAM ALOX5AP AMIGO2 ANXA3 ANXA4 ANXA6 ARHGAP15 ARHGDIB ARL4A ATMIN ATP8B4 AURKA BAG2 BIK BLNK C3 CARTPT CASP2
CAV1 CAV2 CAVIN1 CCL20 CCN1 CCNA2 CCND1 CD44 CD53 CDC20 CDCA3 CDR2L CENPE CHGB CHL1 CHMP4A CHMP6 CHODL CHST1 CHST2 CLDN1 CLU CNTN1 COCH COL4A2
COL4A5 COL4A6 COQ2 CP CUL1 CX3CR1 CXCL1 CXCL3 CXCL5 CYP4B1 CYTL1 DCTD DDX39A DES DKK1 DLG5 DLK1 DNAJB6 EIF5A ELK3 ELOVL2 ENOPH1 ENPP2 EPB41L2 EREG
ETS2 FAM216A FBN2 FCGBP FCMR FILIP1L FJX1 FNBP1 GABRE GABRP GALNT2 GINS4 GJA1 GLIPR1 GNA11 GPM6B GPR37 GPRC5B GRWD1 HACD1 HHEX HLA-DQA1 HNRNPM HOMER3 HSPB8
IKZF1 IL1B ILK INHBB INPP4B INTS13 ITGA6 JADE2 KCNK3 KIF14 KIF20A KLK10 KLK2 KLK3 KPNA2 KRT17 KRT23 KYNU LAIR1 LAPTM4B LARS2 LCN2 LGALS1 LGALS4 LMO3
LOXL2 LTF MAP3K5 MAP7 MATN2 MCOLN1 MEF2C MEIS1 MET MGLL MICALL1 MMP10 MMP7 MMP9 MSMB MTR MXRA7 MYOF NAE1 NANOG NCF4 NEFH NID2 NLRP2 NNMT
NPTX2 NPY NR2F6 NRIP3 NT5E NTS NUP85 OLFM1 OLFM4 OSBPL3 P3H2 PBX3 PCDH9 PCSK1 PDE4B PEBP1 PEG3 PGBD5 PHLDA1 PIEZO1 PLAC8 PLK1 PLK2 PLLP PODXL
PPP3CA PRKAR2B PRKCA PRL PSMD2 PSRC1 PTGDS QRSL1 RAMP1 RARRES1 REG1B RNASET2 ROBO1 RTN2 RUBCNL S100A8 SAMSN1 SCARA3 SCD5 SCG2 SDC2 SELENOP SEMA3C SERPINA3 SERPINA5
SERPINI1 SFPQ SLAMF7 SLC12A2 SLC27A6 SLC2A5 SLC39A8 SLPI SMTN SNAP25 SNX10 SOX9 SPINK4 SPP1 STAR STX18 TARP TBC1D8 TBC1D9 TCL1A TENT5A TESC TGFB1 TGFBR2 TIMM13
TM9SF3 TMEM158 TPD52 TPM1 TPM4 TRIM14 TSPYL5 TUBB6 UPF3A UTP14A VAMP8 VSNL1 WASHC4 WFDC1 WWC1 YWHAH ZBTB38 ZNF652 ZW10

Down-regulated or lower (244):
ABCA8, ABHD4, ACVR1B, ADM, AKAP9, AKR1C3, ALDH2, ALDH6A1, AMACR, ANG, ANK2, AQP1, ARMCX3, ARPP19, ASNS, ASPN, ATF3, ATP1B1, ATP6V1B2, ATP6V1D, ATP9A, ATXN1, B4GALT5, BACH1, C1S,
CA12, CALCOCO1, CCNE2, CCNF, CCPG1, CD302, CDC45, CDCA4, CDK1, CDK2AP2, CDK5R1, CDK5RAP3, CDKN1C, CDKN2C, CEACAM5, CEBPG, CEP57, CHAC1, CHI3L1, CHIC2, CKB, CRABP1, CREB5, CRIP1, CRIP2,
CRNN, CRYL1, CST3, CTH, CTSK, CXCL10, CXCL9, CYB561, CYB5A, CYP2E1, CYP4F3, DACT1, DAD1, DAPK1, DCN, DCXR, DDIT3, DDIT4, DHRS3, DNAJA3, DNAJB1, DNAJB9, DSP, DUSP2, EAPP,
ECHDC2, ECHDC3, EFNB3, EIF1AY, EML3, EMX2, ENO2, EPHX1, F12, FABP4, FAP, FBP1, FBXO11, FGL2, FKBP11, FKBP1B, FMOD, FOSL2, FOXG1, FRY, FZD4, G0S2, GADD45B, GALNT12, GATM,
GCA, GCH1, GNG11, GOLGB1, GRN, GSTA4, GSTP1, GULP1, HBB, HBP1, HERPUD1, HILPDA, HK2, HMOX1, HSPA1A, HSPA2, HSPA6, IDH1, IFI27, IFI44L, IFITM1, IMPA2, INHBA, INSIG1, IRF9,
ITGBL1, JUNB, KBTBD11, KCNJ15, KDELR3, KDM5D, KLF2, KLF4, KLHL24, LGALS2, LMCD1, LOX, LRRC17, LTA4H, LTBP3, MACROD1, MAFB, MAGEA3, MAGEA6, MBOAT7, MFAP2, MFAP5, MID1IP1, MN1, MSRB1,
MTHFD2, MTMR11, MX2, MXI1, MYCL, NAMPT, NCOA1, NDRG1, NFATC3, NOP53, NOX4, NRGN, OLFML3, OSER1, P4HA2, PCK1, PCK2, PCSK5, PDE10A, PDGFRA, PDIA6, PELI2, PENK, PFKM, PFN2,
PHGDH, PLBD1, PLCB1, PLIN2, PMM1, POSTN, PPIC, PPM1A, PPP1R3C, PRDX2, PSMB9, PTGIS, PTGS2, RAD9A, RARA, RETREG1, RGS4, RNMT, RPS5, RUFY2, SEL1L, SELENBP1, SERPINH1, SGK1, SHMT2,
SHOX2, SLC19A2, SLC1A1, SLC30A1, SLC6A8, SLC7A1, SLC7A7, SNX11, SPRR2B, SRP54, SST, STAT1, STAU1, STC2, SULF1, SVEP1, SYNE2, SYT11, THBS2, TM2D3, TMED10, TMEM140, TMEM176B, TMEM243, TMSB15A,
TMT1A, TOP2A, TRIB3, TSC22D1, TSC22D3, TYMP, UBE2A, UBE2C, UCHL1, UQCRH, VCAN, VPS72, WEE1, ZFAND5, ZNF410, ZNF423, ZNF562, ZNF586, ZSCAN18
